CRCGN016_MCF10A.TP53.M_24H:L21
Homo sapiens, Harmonizome dataset Carcinogenome Chemical Perturbation Carcinogenicity Signatures

atrazine 11.11 um perturbation at 24 h in MCF10A.TP53.M (Carcinogenome)

Set type: small molecule perturbation
Association: gene-small molecule perturbation associations by differential expression of gene following small molecule perturbation
Measurement: gene expression by L1000 assay

Increased expression (21):
- EVL (Enah/Vasp-like)
- CASP10 (caspase 10)
- YTHDF1 (YTH N6-methyladenosine RNA binding protein F1)
- LYN (LYN proto-oncogene, Src family tyrosine kinase)
- EDN1 (endothelin 1)
- DENND2D (DENN domain containing 2D)
- NFATC3 (nuclear factor of activated T cells 3)
- KL (klotho)
- LGMN (legumain)
- PECR (peroxisomal trans-2-enoyl-CoA reductase)
- GIMAP4 (GTPase, IMAP family member 4)
- BMX (BMX non-receptor tyrosine kinase)
- ATP11B (ATPase phospholipid transporting 11B (putative))
- MMP7 (matrix metallopeptidase 7)
- ACSM1 (acyl-CoA synthetase medium chain family member 1)
- MERTK (MER proto-oncogene, tyrosine kinase)
- ACAA1 (acetyl-CoA acyltransferase 1)
- ZBP1 (Z-DNA binding protein 1)
- PDZK1IP1 (PDZK1 interacting protein 1)
- SLC17A1 (solute carrier family 17 member 1)
- KIFC3 (kinesin family member C3)

Decreased expression (7):
- ADI1 (acireductone dioxygenase 1)
- ATF5 (activating transcription factor 5)
- PPP2R5E (protein phosphatase 2 regulatory subunit B'epsilon)
- TCTA (T cell leukemia translocation altered)
- PFN1 (profilin 1)
- MAP4K4 (mitogen-activated protein kinase kinase kinase kinase 4)
- TEX10 (testis expressed 10)
